Organism: Homo sapiens
Source: Enrichr library SysMyo Muscle Gene Sets
Set type: genes differentially expressed in disease samples or models against controls
Resource: http://sys-myo.rhcloud.com/

Down-regulated or lower (56):
- ISCA2 (iron-sulfur cluster assembly 2)
- PEX11B (peroxisomal biogenesis factor 11 beta)
- MACROH2A2 (macroH2A.2 histone)
- RMI1 (RecQ mediated genome instability 1)
- IL18 (interleukin 18)
- LIN52 (lin-52 DREAM MuvB core complex component)
- PRDM10 (PR/SET domain 10)
- YPEL2 (yippee like 2)
- BANP (BTG3 associated nuclear protein)
- TENT4B (terminal nucleotidyltransferase 4B)
- GSPT2 (G1 to S phase transition 2)
- KB-1836B5.1
- LLPH (LLP homolog, long-term synaptic facilitation factor)
- PPIL1 (peptidylprolyl isomerase like 1)
- HMG20A (high mobility group 20A)
- DHRS4-AS1 (DHRS4 antisense RNA 1)
- PIGF (phosphatidylinositol glycan anchor biosynthesis class F)
- TRMT112 (tRNA methyltransferase activator subunit 11-2)
- COIL (coilin)
- RANBP6 (RAN binding protein 6)
- MYLIP (myosin regulatory light chain interacting protein)
- PIBF1 (progesterone immunomodulatory binding factor 1)
- MAMSTR (MEF2 activating motif and SAP domain containing transcriptional regulator)
- KCNJ2 (potassium inwardly rectifying channel subfamily J member 2)
- RP11-121C2.2
- TAF7 (TATA-box binding protein associated factor 7)
- DCPH1 (damage control phosphatase 1)
- THAP10 (THAP domain containing 10)
- RP5-1092A3.4
- C1GALT1 (core 1 synthase, glycoprotein-N-acetylgalactosamine 3-beta-galactosyltransferase 1)
- VEZF1 (vascular endothelial zinc finger 1)
- NUDT4 (nudix hydrolase 4)
- SEC22A (SEC22 homolog A, vesicle trafficking protein)
- MIA2 (MIA SH3 domain ER export factor 2)
- DCP1B (decapping mRNA 1B)
- PRPF19 (pre-mRNA processing factor 19)
- SLC46A3 (solute carrier family 46 member 3)
- ANAPC4 (anaphase promoting complex subunit 4)
- THAP9 (THAP domain containing 9)
- GEMIN2 (gem nuclear organelle associated protein 2)
- GOLPH3L (golgi phosphoprotein 3 like)
- AGPS (alkylglycerone phosphate synthase)
- ANKRD2 (ankyrin repeat domain 2)
- OR10D1P (olfactory receptor family 10 subfamily D member 1 pseudogene)
- PDE4B (phosphodiesterase 4B)
- CHAMP1 (chromosome alignment maintaining phosphoprotein 1)
- LPL (lipoprotein lipase)
- RNF111 (ring finger protein 111)
- RP11-83A16.1
- CETN3 (centrin 3)
- ZMYND8 (zinc finger MYND-type containing 8)
- METTL18 (methyltransferase 18, RPL3 N3(tau)-histidine)
- ENAM (enamelin)
- CNNM4 (cyclin and CBS domain divalent metal cation transport mediator 4)
- FBXL20 (F-box and leucine rich repeat protein 20)
- SENP8 (SUMO peptidase family member, NEDD8 specific)

Set: MGS394 Human biceps female after 12wk resistance training 4h post acute exercise v unexercised GSE24235
Study: GSE24235
